Organism: Homo sapiens
Source: Enrichr library HDSigDB Human 2021
Set type: gene signatures collected for Huntington's disease research
Resource: https://www.hdinhd.org/

Genes (102):
- ABHD15 (abhydrolase domain containing 15)
- ABR (ABR activator of RhoGEF and GTPase)
- ACADS (acyl-CoA dehydrogenase short chain)
- ALDH7A1 (aldehyde dehydrogenase 7 family member A1)
- APEX1 (apurinic/apyrimidinic endodeoxyribonuclease 1)
- ARL11 (ARF like GTPase 11)
- ATG4B (autophagy related 4B cysteine peptidase)
- ATP5PB (ATP synthase peripheral stalk-membrane subunit b)
- BASP1 (brain abundant membrane attached signal protein 1)
- BIN1 (bridging integrator 1)
- CACNA1B (calcium voltage-gated channel subunit alpha1 B)
- CBX1 (chromobox 1)
- CCDC90B (coiled-coil domain containing 90B)
- CDNF (cerebral dopamine neurotrophic factor)
- CKB (creatine kinase B)
- CLPP (caseinolytic mitochondrial matrix peptidase proteolytic subunit)
- CRYBB1 (crystallin beta B1)
- CRYL1 (crystallin lambda 1)
- CSAD (cysteine sulfinic acid decarboxylase)
- CTSD (cathepsin D)
- CTSL (cathepsin L)
- CTSV (cathepsin V)
- CUTC (cutC copper transporter)
- DDX19A (DEAD-box helicase 19A)
- DDX19B (DEAD-box helicase 19B)
- DDX42 (DEAD-box helicase 42)
- DIS3 (DIS3 exosome endoribonuclease and 3'-5' exoribonuclease)
- DKC1 (dyskerin pseudouridine synthase 1)
- DLGAP4 (DLG associated protein 4)
- DNAH8 (dynein axonemal heavy chain 8)
- DNAJC7 (DnaJ heat shock protein family (Hsp40) member C7)
- DPYSL2 (dihydropyrimidinase like 2)
- EPB41L2 (erythrocyte membrane protein band 4.1 like 2)
- EPDR1 (ependymin related 1)
- FLT3 (fms related receptor tyrosine kinase 3)
- FUBP3 (far upstream element binding protein 3)
- GANC (glucosidase alpha, neutral C)
- GAS7 (growth arrest specific 7)
- GJA1 (gap junction protein alpha 1)
- GMPR2 (guanosine monophosphate reductase 2)
- GPATCH8 (G-patch domain containing 8)
- GRN (granulin precursor)
- H1-0 (H1.0 linker histone)
- HMGA1 (high mobility group AT-hook 1)
- HMGN1 (high mobility group nucleosome binding domain 1)
- HSPD1 (heat shock protein family D (Hsp60) member 1)
- IPO7 (importin 7)
- LDHB (lactate dehydrogenase B)
- LGMN (legumain)
- MAEA (macrophage erythroblast attacher, E3 ubiquitin ligase)
- MORC3 (MORC family CW-type zinc finger 3)
- MPI (mannose phosphate isomerase)
- MTR (5-methyltetrahydrofolate-homocysteine methyltransferase)
- MYF5 (myogenic factor 5)
- MYO1B (myosin IB)
- NAT10 (N-acetyltransferase 10)
- NECAP1 (NECAP endocytosis associated 1)
- NEDD1 (NEDD1 gamma-tubulin ring complex targeting factor)
- NEFL (neurofilament light chain)
- NIPSNAP3A (nipsnap homolog 3A)
- NIPSNAP3B (nipsnap homolog 3B)
- NIT2 (nitrilase family member 2)
- NLRP9 (NLR family pyrin domain containing 9)
- NOLC1 (nucleolar and coiled-body phosphoprotein 1)
- NUDT16L1 (nudix hydrolase 16 like 1)
- ODAD1 (outer dynein arm docking complex subunit 1)
- ODAD4 (outer dynein arm docking complex subunit 4)
- OXT (oxytocin/neurophysin I prepropeptide)
- P2RY12 (purinergic receptor P2Y12)
- PDE3B (phosphodiesterase 3B)
- PEA15 (proliferation and apoptosis adaptor protein 15)
- POLR3B (RNA polymerase III subunit B)
- PON3 (paraoxonase 3)
- PPIL3 (peptidylprolyl isomerase like 3)
- PPT1 (palmitoyl-protein thioesterase 1)
- PTPN23 (protein tyrosine phosphatase non-receptor type 23)
- PURA (purine rich element binding protein A)
- PWP2 (PWP2 small subunit processome component)
- RALY (RALY heterogeneous nuclear ribonucleoprotein)
- RBBP9 (RB binding protein 9, serine hydrolase)
- RBM17 (RNA binding motif protein 17)
- RGS10 (regulator of G protein signaling 10)
- RNASET2 (ribonuclease T2)
- RPGR (retinitis pigmentosa GTPase regulator)
- SAMSN1 (SAM domain, SH3 domain and nuclear localization signals 1)
- SCRN3 (secernin 3)
- SEC22B (SEC22 homolog B, vesicle trafficking protein)
- SLC4A2 (solute carrier family 4 member 2)
- SPART (spartin)
- SSU72 (SSU72 homolog, RNA polymerase II CTD phosphatase)
- STING1 (stimulator of interferon response cGAMP interactor 1)
- TGM3 (transglutaminase 3)
- TM9SF4 (transmembrane 9 superfamily member 4)
- TMCC3 (transmembrane and coiled-coil domain family 3)
- TPPP (tubulin polymerization promoting protein)
- TRMT6 (tRNA methyltransferase 6 non-catalytic subunit)
- TSLIG3B (tRNA splicing ligase complex subunit 3B)
- UBTF (upstream binding transcription factor)
- VTA1 (vesicle trafficking 1)
- XIRP2 (xin actin binding repeat containing 2)
- ZC3HAV1L (ZC3HAV1 like)
- ZNF207 (zinc finger protein 207)

Gene set: Proteins Enriched In Microglia Vs Splenic Monocytes PMID24316888
Study: PMID:24316888
